Organism: Homo sapiens
Source: Enrichr library LINCS L1000 Chem Pert
Set type: genes differentially expressed after treatment with a drug or compound
Resource: https://clue.io/

Up-regulated or higher (29):
- ABCF3 (ATP binding cassette subfamily F member 3)
- ASAP3 (ArfGAP with SH3 domain, ankyrin repeat and PH domain 3)
- ATG12 (autophagy related 12)
- CADM4 (cell adhesion molecule 4)
- CBLB (Cbl proto-oncogene B)
- CCDC33 (coiled-coil domain containing 33)
- CCDC40 (coiled-coil domain 40 molecular ruler complex subunit)
- CD44 (CD44 molecule (IN blood group))
- CD55 (CD55 molecule (Cromer blood group))
- CEP170 (centrosomal protein 170)
- CLU (clusterin)
- CYP2A7 (cytochrome P450 family 2 subfamily A member 7)
- CYP51A1 (cytochrome P450 family 51 subfamily A member 1)
- DAXX (death domain associated protein)
- DICER1 (dicer 1, ribonuclease III)
- DLGAP1 (DLG associated protein 1)
- ENSA (endosulfine alpha)
- FOXG1 (forkhead box G1)
- HOOK2 (hook microtubule tethering protein 2)
- IGF2R (insulin like growth factor 2 receptor)
- IGFALS (insulin like growth factor binding protein acid labile subunit)
- ITFG1 (integrin alpha FG-GAP repeat containing 1)
- MIA2 (MIA SH3 domain ER export factor 2)
- MVB12B (multivesicular body subunit 12B)
- TEAD4 (TEA domain transcription factor 4)
- TEX41 (testis expressed 41)
- ZSCAN12 (zinc finger and SCAN domain containing 12)
- ZSCAN16 (zinc finger and SCAN domain containing 16)
- ZZEF1 (zinc finger ZZ-type and EF-hand domain containing 1)

Down-regulated or lower (17):
AAK1 B3GALT2 CCDC144A COL4A3 DNTTIP2 HACL2 ITGB6 KCNJ12 KIF5C KRT31 MRFAP1L1 MRM1 PPFIBP2 PPIA PRDX3 ZWINT ZXDB

Gene set: CPC010 VCAP 24H-BRD-K44652183-10.0
